Organism: Homo sapiens
Source: Enrichr library LINCS L1000 Chem Pert
Set type: genes differentially expressed after treatment with a drug or compound
Resource: https://clue.io/

Up-regulated or higher (51):
- PSAT1 (phosphoserine aminotransferase 1)
- SLC1A4 (solute carrier family 1 member 4)
- CEMIP (cell migration inducing hyaluronidase 1)
- ABHD6 (abhydrolase domain containing 6, acylglycerol lipase)
- KRT15 (keratin 15)
- GABRP (gamma-aminobutyric acid type A receptor subunit pi)
- ASS1 (argininosuccinate synthase 1)
- CAST (calpastatin)
- PCK2 (phosphoenolpyruvate carboxykinase 2, mitochondrial)
- KLF9 (KLF transcription factor 9)
- COMT (catechol-O-methyltransferase)
- DDIT4 (DNA damage inducible transcript 4)
- PHGDH (phosphoglycerate dehydrogenase)
- KRT7 (keratin 7)
- SLC7A11 (solute carrier family 7 member 11)
- ARHGEF6 (Rac/Cdc42 guanine nucleotide exchange factor 6)
- ARHGEF2 (Rho/Rac guanine nucleotide exchange factor 2)
- VAT1 (vesicle amine transport 1)
- TPBG (trophoblast glycoprotein)
- NUDCD3 (NudC domain containing 3)
- TSC22D3 (TSC22 domain family member 3)
- KRT81 (keratin 81)
- EIF4B (eukaryotic translation initiation factor 4B)
- FRZB (frizzled related protein)
- KRT5 (keratin 5)
- SATB1 (SATB homeobox 1)
- NUAK1 (NUAK family kinase 1)
- MFAP3L (microfibril associated protein 3 like)
- EIF4EBP1 (eukaryotic translation initiation factor 4E binding protein 1)
- S100A2 (S100 calcium binding protein A2)
- GREM1 (gremlin 1, DAN family BMP antagonist)
- AIM2 (absent in melanoma 2)
- COL11A1 (collagen type XI alpha 1 chain)
- IFITM3 (interferon induced transmembrane protein 3)
- DDX17 (DEAD-box helicase 17)
- IRS2 (insulin receptor substrate 2)
- ASNS (asparagine synthetase (glutamine-hydrolyzing))
- MTHFD2 (methylenetetrahydrofolate dehydrogenase (NADP+ dependent) 2, methenyltetrahydrofolate cyclohydrolase)
- THY1 (Thy-1 cell surface antigen)
- HPGD (15-hydroxyprostaglandin dehydrogenase)
- MMP9 (matrix metallopeptidase 9)
- HSPA2 (heat shock protein family A (Hsp70) member 2)
- COL5A1 (collagen type V alpha 1 chain)
- CDH3 (cadherin 3)
- MME (membrane metalloendopeptidase)
- PLS3 (plastin 3)
- TRIB3 (tribbles pseudokinase 3)
- TFAP2A (transcription factor AP-2 alpha)
- PTGER3 (prostaglandin E receptor 3)
- DNASE1L3 (deoxyribonuclease 1L3)
- SNAI2 (snail family transcriptional repressor 2)

Down-regulated or lower (43):
ACP3 ADAMTS1 ADRB2 AFF1 BHLHE41 BNIP3 CA9 CADM1 CASP10 CCL2 CD200 CD24 COPB2 CSGALNACT1 CXCL8 DEGS1 EDEM1 EGR1 F2RL1 FHL1 FIS1 GEM GPX3 H1-10 HILPDA
ID1 INSIG1 KLK11 LEF1 LRRC17 LYPD1 MAP7 MATN2 NPTX2 PCP4 PLA2G2A PLOD2 SC5D SPAG4 SPON1 SST TGM2 TM4SF1

Set: LJP005 HA1E 24H-neratinib-0.37
